Organism: Homo sapiens
Source: Harmonizome dataset Carcinogenome Chemical Perturbation Carcinogenicity Signatures
Set type: small molecule perturbation
Association: gene-small molecule perturbation associations by differential expression of gene following small molecule perturbation
Measurement: gene expression by L1000 assay

Increased expression (30):
- INPP4B (inositol polyphosphate-4-phosphatase type II B)
- P4HTM (prolyl 4-hydroxylase, transmembrane)
- RPP38 (ribonuclease P/MRP subunit p38)
- NOTCH1 (notch receptor 1)
- PPARG (peroxisome proliferator activated receptor gamma)
- CIAO3 (cytosolic iron-sulfur assembly component 3)
- NOSIP (nitric oxide synthase interacting protein)
- SNAP25 (synaptosome associated protein 25)
- NUDT9 (nudix hydrolase 9)
- CYCS (cytochrome c, somatic)
- AKT1 (AKT serine/threonine kinase 1)
- PEX11A (peroxisomal biogenesis factor 11 alpha)
- H2BC12 (H2B clustered histone 12)
- BIRC2 (baculoviral IAP repeat containing 2)
- IQGAP1 (IQ motif containing GTPase activating protein 1)
- PRAF2 (PRA1 domain family member 2)
- RAB31 (RAB31, member RAS oncogene family)
- SIRT3 (sirtuin 3)
- ID1 (inhibitor of DNA binding 1)
- JADE2 (jade family PHD finger 2)
- RNF167 (ring finger protein 167)
- RIC8A (RIC8 guanine nucleotide exchange factor A)
- TOPORS (TOP1 binding arginine/serine rich protein, E3 ubiquitin ligase)
- HIVEP1 (HIVEP zinc finger 1)
- UFM1 (ubiquitin fold modifier 1)
- ZNF43 (zinc finger protein 43)
- RIGI (RNA sensor RIG-I)
- CHN1 (chimerin 1)
- TPSAB1 (tryptase alpha/beta 1)
- IFIT2 (interferon induced protein with tetratricopeptide repeats 2)

Decreased expression (21):
IARS2 CCNB2 LDHD HMG20B ST6GALNAC2 PCNA RRP12 RPS5 GDF15 FIS1 OXA1L NRIP1 MYO5A TLCD3A ITGB1BP1 SUPV3L1 DHRS3 ABL1 HEATR1 LOC102723713 DERA

Set: CRCGN011_HEPG2_24H:O12
oxytetracycline.hcl 1.25 um perturbation at 24 h in HEPG2 (Carcinogenome)
